Set: TGFBR2
Species: Homo sapiens
Database: Harmonizome dataset LINCS L1000 CMAP CRISPR Knockout Consensus Signatures
Description: transforming growth factor, beta receptor II (70/80kDa). This gene encodes a member of the Ser/Thr protein kinase family and the TGFB receptor subfamily. The encoded protein is a transmembrane protein that has a protein kinase domain, forms a heterodimeric complex with another receptor protein, and binds TGF-beta. This receptor/ligand complex phosphorylates proteins, which then enter the nucleus and regulate the transcription of a subset of genes related to cell proliferation. Mutations in this gene have been associated with Marfan Syndrome, Loeys-Deitz Aortic Aneurysm Syndrome, and the development of various types of tumors. Alternatively spliced transcript variants encoding different isoforms have been characterized. [provided by RefSeq, Jul 2008] (NCBI Entrez Gene Database, 7048)
Link: https://ncbi.nlm.nih.gov/gene/7048
Set type: gene perturbation
Association: gene-gene associations by differential expression of gene A following perturbation of gene B
Measurement: gene expression by L1000 assay

Increased expression (250):
CHMP6 IDH2 S100A7 HOPX PFKL PKM MEF2C PLPP3 LCN2 INSIG1 VEGFA PFKP UCHL1 CDC42EP3 NR3C1 ID4 RPIA CHKB EPHB2 RGCC CD9 DACH1 KDM3A STEAP1 EPN2
TUBA1A EPHX1 ST6GALNAC2 AK4 H1-10 FXYD6 PROM1 TYRP1 BHLHE41 TPPP3 PPP1R13B CRIP2 GOLT1B APOLD1 MLF1 GRAMD1C SQOR KLK6 DEFB1 MSLN MYCL NBL1 P4HA1 PGAM1 HMGB3
CST6 SCD ADIRF P4HTM DNTT FASN SLURP1 ENO1 SPRY1 GUCY1B1 SMAD6 TNNT1 GPX1 CCNB2 COL4A3 FOXF1 ASXL2 ERG TSPAN12 ATP2B4 CCDC92 PPP3CB GJA1 CMTM6 GGH
GPSM2 EFNB2 ZBTB20 AKR7A2 KLHL23 FHL1 ALDH1A2 RAPSN KLK11 FOLR1 IL10RB CLDN3 NFATC3 LTA4H PGK1 FGFR1 MSMO1 BNIP3L TNS3 HLTF MYLIP KLF10 AREG ANXA5 CAPN2
RRAGD BCAT2 ALDOC MCM2 KLK8 SLC2A3 SLC4A4 NMU HMGB2 FXYD2 TCF4 LYPD1 ABCC4 LGALS1 LAMA5 PRKD1 COXFA4L2 KLK7 SCARA3 ARID4A ATF3 CUEDC1 SERPINB6 OLFM4 COL6A1
ALDH3A1 SNRPB MDK BARD1 LDB2 TSPYL5 CDKN2C DCAF7 SRP54 TTC3 H1-0 TNS1 TM4SF1 CDS1 TMPRSS4 DEK CFAP69 COL6A2 ADK YWHAQ HPCAL1 ANXA3 ALDH3B1 CS SOSTDC1
BNIP3 EMP2 TACC1 RACGAP1 NPY DPYSL2 MUC16 PRR7 TMEM45A ZKSCAN1 BHLHE40 FSTL1 PCNA CLEC11A GRB10 F2R ZNF185 UQCRC1 CCNF S100A2 PALMD MATN2 EGLN3 CRNN GPX3
EREG TOX FADS1 MACROD1 PRPF4 CUX2 NREP TMSB15A ASH2L SVIL MAGED1 DIO2 CEACAM6 ZSCAN31 ZBED2 CYRIA PPP2R3C RPS6KA2 PRUNE2 TGM1 RNF43 WSB1 ALDH5A1 PTTG1 FRMD4B
TFPI2 PGD DYNLL1 HILPDA PBX1 MXI1 IARS2 NIPSNAP2 PPARGC1A ESPL1 PDZRN3 ADD3 MYB ID1 EFEMP2 FZD10 HNRNPA3 EYA2 ITM2A CENPU PAN2 ID3 PRC1 SASH1 MCM6
ACOT9 LAMP2 CDC42BPB KLHL27 MYO5C TTC19 COL1A2 IFT81 NDRG1 RAB38 ALAD FOXC1 YPEL1 DDIT4 PCGF2 ATXN1 PTMS SKAP2 SPARC SSPN TOMM20 AGRN SRGN SMYD3 TXN

Decreased expression (250):
IKZF1, LSM5, ABCC5, CD163, C3, TCN1, SERPINA3, C1QB, GRIA2, CEMIP, LGALS4, HOXC6, C1QA, TIMM9, CX3CR1, MEN1, NPY1R, COL15A1, DCLK1, RTN1, PLXNC1, AGTR1, STAB1, TNC, GABRP,
ANXA10, DEPTOR, TFF1, GATA3, TLR4, RELB, NLGN4X, DKK1, SNAP25, AIM2, FOXO1, CD55, PCSK1, DNAJC12, GAP43, SYT1, TENT5A, TAC1, CXCL13, PRDX2, SERPING1, GCH1, OSBPL10, AQP1, CD36,
MFAP5, CTSE, TM4SF4, S100B, CHGB, CHEK2, TGFBR2, AQP3, IKBKE, CA12, CCR7, CALB1, LRRN3, FYB1, PTPRZ1, CSF1R, TMEM176B, ADAM28, TPD52L1, QDPR, MOCOS, TLR2, CYP1B1, L1CAM, HLA-DRA,
RND3, CPA3, HMOX1, UXT, GRWD1, C1S, KIF5C, AZGP1, ISG20, MS4A1, MAP7, MIA, SLC35D1, NAT1, STMN2, ITK, VSNL1, LGALS3BP, ITGA6, VSIG4, EIF2S3, THBS2, TFF2, PTS, GNLY,
ADH1B, ABCA8, CNOT4, CXCL14, OLFML2B, MAN2A1, CXCR4, HSD17B2, MARCHF3, HOXB6, P2RY13, SELENOP, HSPA1A, SYNE2, CASP2, SLC39A14, MARCKS, ATP8B4, USP7, C4BPB, GFPT2, MTCL1, ACKR1, CGA, FCGBP,
SLC6A14, C4BPA, TGFBR3, GZMK, NPL, NTS, STK10, STIMATE, BACH2, C3AR1, ASNS, GALNT2, CCL19, ABHD3, CDC25B, CXCL10, PSAT1, GPR88, CIAO3, SV2C, LGALS13, FGF13, ADRA2A, SRPX, P2RX5,
GIMAP5, APOC1, LITAF, RETREG1, PLAAT4, SEC62, IFITM1, IL16, MS4A4A, RUNX3, MKNK2, CD2, CD3E, TIMM13, MXRA5, CARMIL1, SCD5, PRAME, TRIM22, GPX2, CHST2, SIGLEC1, FDX1, CXCL5, DLK1,
FABP4, NNMT, LPIN1, CCR2, SLC6A15, VAMP1, GCNT3, GUCY2C, SLC20A1, ADIPOQ, LINC00623, PTPRG, B4GALT1, ADORA3, R3HDM4, NELL2, CEMIP2, SLC2A5, EPB41L3, EIF5A, C3orf52, MEST, RABAC1, LTF, APOL6,
ESR1, MFAP3L, SERPINA5, HEATR1, NR1H3, GASK1B, LRP5L, INA, RPS27L, HLA-DRB1, IRAG2, CPB1, CA2, SLC30A1, CHAC1, SOCS1, GZMA, RPS17, FPR1, MUC5B, MFAP2, F5, LCK, PTHLH, SLCO2B1,
NOP2, LAIR1, PLP1, A2M, WDR45, GATAD2A, CD59, CLU, C1R, CELF1, SCO2, MAN1C1, PIEZO2, SPIB, CD14, PRPH, CCL20, UCP2, HOXB7, MSX1, NIBAN1, GKN1, DST, TFR2, LRRC31
